Organism: Homo sapiens
Source: Harmonizome dataset LINCS L1000 CMAP Signatures of Differentially Expressed Genes for Small Molecules
Set type: small molecule perturbation
Association: gene-small molecule associations by differential expression of gene following small molecule perturbation
Measurement: gene expression by L1000 assay

Increased expression (9):
ADH1B, CYP51A1, HBB, KIF14, OXSR1, PTGS2, TFPI2, TGFBR3, XIST

Decreased expression (14):
1060P11.3, ADAMDEC1, CPD, CXCL10, CXCL13, DUSP6, GLUL, H2BC12L, HES1, IL1B, MMP9, PLAAT4, RPA3, S100A8

Set: BRD-K47869605_podofilox_PC3_6.0_h_10.0_um
